Dpn Treatments Parathyroid Adenoma GSE37211 2
Homo sapiens, Enrichr library RNAseq Automatic GEO Signatures Human

Study: GSE37211
Set type: genes differentially expressed between conditions of a GEO RNA-seq study

Up-regulated or higher (250):
ABCA2, ABCB6, ABHD4, AC006116.27, AC006538.4, AC129492.1, AC243734.1, ACSL1, ADCY10P1, AGPAT1, AKR7A2, ALDH3A2, ALDH3B1, ALG2, ANGPTL4, ANKRD36B, AP000275.65, APBA1, ARHGAP11B, ARHGEF4, ARMCX3, ARPC4-TTLL3, ASTE1, ATP6AP1L, BCL2L2-PABPN1,
BDH1, BIN1, BMS1P4, BTN3A3, C12orf76, C7orf25, CALR, CAND2, CANX, CARD14, CBLL1, CCDC13, CCDC146, CCDC167, CCDC28B, CCDC57, CDK3, CEBPA, CENPU, CEP250, CERS4, CFAP20DC, CH17-431G21.1, CHPF, CHRNA9,
CMC4, CNPY3, COPS7A, COQ4, COXFA4L2, CRELD1, CRELD2, CSF1R, CTD-3092A11.1, CTH, DACT3, DBF4B, DIPK2A, DIRAS2, DNAJB9, DRG2, ELMOD2, ENPP5, ERG28, ERICH2, EVL, FAM156B, FAM86JP, FAR2, FBF1,
FCSK, FER1L4, FICD, FKTN, FLYWCH2, FZD3, G2E3, GATAD1, GCSH, GKAP1, GMPPA, GMPR, GP1BB, GPX4, GTF2H2C_2, HECW2, HEMK1, HINT3, HM13, HMMR, HPCAL1, HSP90B1, HSPA12A, HSPA5, IDH1,
IGFLR1, IL17RE, KIAA0319, L3MBTL1, LAMP3, LAMTOR4, LMAN2, LNPK, LRP3, LRRC37A7P, MANF, MCTP2, METRN, MGAT2, MKNK2, MOCOS, MROH8, MSTO1, MTX1, NBPF1, NHLRC3, NIBAN1, NOL3, OSGIN1, P4HB,
PAN2, PDF, PDIA3, PDIA4, PDIA6, PEX11A, PHGDH, PNPO, POC1B-GALNT4, POLR1HASP, PPDPF, PRKCSH, PRLR, PRR18, PRSS50, PSAT1, PTPDC1, PTPRF, PTPRU, PVALB, QTRT1, R3HDM2, RAB10, RAB11FIP3, RAB28,
RANBP10, RBAK, RBM14, RCOR2, RCOR3, REX1BD, RFXANK, RHOH, RP11-1415C14.3, RP11-392E22.9, RP11-463D19.2, RP11-574K11.31, RP11-686D22.3, RP11-729L2.2, RP4-669L17.8, RP4-740C4.5, RPL10, RPL23, RPL23A, SAXO6, SCD, SCML1, SDF2L1, SEMA4F, SEPTIN5,
SIRT2, SIVA1, SLAIN1, SLC16A9, SLC25A16, SLC27A5, SLC2A10, SLC2A3P1, SLC33A1, SLC40A1, SLC48A1, SLC49A4, SLC66A2, SLC7A5, SMIM11, SND1, SNX29P2, SOCS6, SPNS1, SSR2, STAB1, STOML2, STX16-NPEPL1, SULT1A3, SWSAP1,
TAMM41, TBC1D16, TBCD, TBCK, TCAP, TLE6, TMED2, TMEM106A, TMEM161A, TMEM214, TMEM231, TMEM268, TMEM37, TMEM38B, TMEM50B, TPPP3, TRIB3, TRIM66, TUBE1, TUBGCP2, TXN, UBN2, UNC119, VAV2, VPS37D,
WDR37, WFS1, XBP1, XPOT, ZACN, ZBED8, ZBTB26, ZIK1, ZNF112, ZNF177, ZNF230, ZNF254, ZNF264, ZNF324B, ZNF404, ZNF510, ZNF610, ZNF614, ZNF623, ZNF691, ZNF699, ZNF709, ZNF84, ZNF841, ZNF91

Down-regulated or lower (250):
GPATCH4, TTPAL, SPRTN, SUGT1, RASSF1, KLHL18, ELF2, TPGS1, ASXL1, CFAP58, B9D2, KCTD2, C1D, WDR4, LSM6, RABIF, INTS13, MTRFR, COQ8A, CHD6, NDUFV2, MTRF1L, PPT2-EGFL8, EID2, MED4,
TARBP2, ZC3H13, LATS2, CNP, RP4-756H11.5, LSM12, SFRP2, ADPRHL1, HNRNPA2B1, FGFR1OP2, MYO18A, DIDO1, ARHGAP18, APBA3, SKA2, ACTR1B, CUTC, FAM89A, RRP36, MOSPD3, HEG1, ABCA10, MRPL47, BCLAF1, TRDMT1,
NCAPH, MRPS6, DHX38, RPL23AP82, ABHD1, CDK19, CREM, GNL3L, S100A10, SUPT6H, AKAP8, HACD1, CCDC107, IPMK, SLC36A4, DIAPH2, STAG1, RRAS2, SLCO4A1, POLR2J4, STARD13, PWWP2A, MYOF, PRSS35, TAX1BP3,
CFAP184, SAMD4A, AURKA, RPL7L1, CTAGE4, PRELID2, SNRPC, BBS12, NOS1AP, RP11-274B21.1, LA16C-431H6.6, EPB41L5, HNRNPD, DOP1A, JADE2, ZNF815P, RIPOR3, ZNF407, NEK7, GPATCH8, KCNE3, TMEM139, METTL16, HAUS1, SBDSP1,
RASL11A, PHAX, STAG2, ZNF212, POU2F1, DDX47, PCNX4, HINT1, RIPK2, ATP11C, MYH3, MSANTD2, TAF15, ECT2, ANKRD37, RPL13AP5, TLCD5, MAST4, DIAPH1, CCDC62, GTF3C6, YJU2, HEATR5B, NTAN1, PHF23,
H4C16, SMARCAL1, SLC38A9, KCNMB3, ARK2N, MEMO1, PDCL, MYL12A, IPO5P1, IDH3G, RBM45, RP9P, CUBN, IAH1, SCO1, SH3GL1P3, ELAC1, CFLAR, MTMR2, ZSWIM1, AC027682.1, GTPBP4, KMT2E, RPS18P9, DCUN1D2,
ANKRD34B, MASTL, SLC60A2, BPGM, DYNLRB1, LRR1, LRRC37A2, TXNRD2, BRD4, FILIP1L, UTP4, MBNL1, BUB3, KPTN, ECD, OBSCN-AS1, RAPGEF6, C2CD3, RASSF3, CPEB3, RRAGA, PRKD3, SNRNP35, CSRNP1, NFE2L2,
SLC71A3P, CES1, UBE2G1, FBXO9, SLC38A2, FBXO5, ANO7, NUDT17, BPTF, FBXO7, FADD, MYL12B, CLEC16A, KATNAL2, ATP6V1A, TRIO, MRPS31P4, NT5C1B, PHOSPHO1, RSRC2, RANGAP1, TAF11, FTLP14, CNST, FRYL,
CDK7, CCNYL1, SEPTIN7, KBTBD2, VXN, TRIP13, PMS2P1, KAT6A, TMEM87B, CHURC1-FNTB, INO80D, ZNF20, TRMT61A, CENPL, TRIP12, BIK, FAM241A, CARD6, SAMTOR, CD99P1, ZFR, RFC1, RP11-449H3.3, LINC00933, C5orf63,
AKR1C1, DEPDC5, RLN2, GBE1, RP11-111K18.1, SPATA6L, VMA12, FRAT2, DHX30, DDX3X, ZMAT5, ACOT9, RGS19, CHRAC1, RP11-452D2.2, AJUBA, NF2, MAP6D1, CLIC5, TMEM238, LRCH3, CISD1, RP11-423H2.1, PPP2R3C, CAMKMT
